Organism: Homo sapiens
Source: Enrichr library LINCS L1000 Chem Pert
Set type: genes differentially expressed after treatment with a drug or compound
Resource: https://clue.io/

Up-regulated or higher (34):
ATP13A1 LOC100134713 GPC4 DNAJC6 IGHM LST1 GNAI3 PMM2 SPDEF PVALB HNRNPD PLEKHH3 ATP2A3 AKR7A3 NRF1 NR2E3 XK ALDH2 CDC14A HEMK1 DLGAP2 ADAP1 ATP6V0E1 BMP3 AAK1
HSD17B11 PRRC2C NPAS1 IDUA PVR ABI2 SLC13A4 PTGDR C1orf50

Down-regulated or lower (40):
- SH3BP5 (SH3 domain binding protein 5)
- STAT5B (signal transducer and activator of transcription 5B)
- ADGRA2 (adhesion G protein-coupled receptor A2)
- HMGCR (3-hydroxy-3-methylglutaryl-CoA reductase)
- SLC5A6 (solute carrier family 5 member 6)
- CACNB2 (calcium voltage-gated channel auxiliary subunit beta 2)
- GDI2 (GDP dissociation inhibitor 2)
- CD58 (CD58 molecule)
- ATP2C1 (ATPase secretory pathway Ca2+ transporting 1)
- ZNF821 (zinc finger protein 821)
- GRK3 (G protein-coupled receptor kinase 3)
- DAXX (death domain associated protein)
- TIMM17B (translocase of inner mitochondrial membrane 17B)
- NPEPL1 (aminopeptidase like 1)
- ZNF813 (zinc finger protein 813)
- DHRS2 (dehydrogenase/reductase 2)
- APC2 (APC regulator of Wnt signaling pathway 2)
- LHCGR (luteinizing hormone/choriogonadotropin receptor)
- ZNF83 (zinc finger protein 83)
- RREB1 (ras responsive element binding protein 1)
- PIGB (phosphatidylinositol glycan anchor biosynthesis class B)
- CHD8 (chromodomain helicase DNA binding protein 8)
- ADSS2 (adenylosuccinate synthase 2)
- LAMP5 (lysosome associated membrane protein 5)
- RPA1 (replication protein A1)
- HGF (hepatocyte growth factor)
- BOP1 (BOP1 ribosomal biogenesis factor)
- PEA15 (proliferation and apoptosis adaptor protein 15)
- MYL9 (myosin light chain 9)
- ELAVL1 (ELAV like RNA binding protein 1)
- RAI14 (retinoic acid induced 14)
- CD59 (CD59 molecule (CD59 blood group))
- ANXA7 (annexin A7)
- ASAP2 (ArfGAP with SH3 domain, ankyrin repeat and PH domain 2)
- TGFBR2 (transforming growth factor beta receptor 2)
- CHRNA4 (cholinergic receptor nicotinic alpha 4 subunit)
- CNOT4 (CCR4-NOT transcription complex subunit 4)
- CES3 (carboxylesterase 3)
- BAD (BCL2 associated agonist of cell death)
- C2CD2 (C2 calcium dependent domain containing 2)

Gene set: CPC015 ASC 24H-simvastatin-10.0
